Organism: Homo sapiens
Source: Enrichr library LINCS L1000 Chem Pert
Set type: genes differentially expressed after treatment with a drug or compound
Resource: https://clue.io/

Up-regulated or higher (26):
- ABI2 (abl interactor 2)
- FUBP1 (far upstream element binding protein 1)
- IFNGR1 (interferon gamma receptor 1)
- HSPA1L (heat shock protein family A (Hsp70) member 1 like)
- PNP (purine nucleoside phosphorylase)
- IVD (isovaleryl-CoA dehydrogenase)
- DMRT1 (doublesex and mab-3 related transcription factor 1)
- ADAM17 (ADAM metallopeptidase domain 17)
- COPS8 (COP9 signalosome subunit 8)
- LINC03124 (long independently transcribed non-coding RNA 3124)
- ATP2B3 (ATPase plasma membrane Ca2+ transporting 3)
- CEP76 (centrosomal protein 76)
- CAP2 (cyclase associated actin cytoskeleton regulatory protein 2)
- SEC63 (SEC63 protein translocation regulator)
- WASHC4 (WASH complex subunit 4)
- ARID4B (AT-rich interaction domain 4B)
- KBTBD11 (kelch repeat and BTB domain containing 11)
- PPP2R5B (protein phosphatase 2 regulatory subunit B'beta)
- DDX31 (DEAD-box helicase 31)
- DGCR6L (DiGeorge syndrome critical region gene 6 like)
- ARHGAP19 (Rho GTPase activating protein 19)
- KIF22 (kinesin family member 22)
- COPZ1 (coat protein complex I subunit zeta 1)
- TXNRD1 (thioredoxin reductase 1)
- DPT (dermatopontin)
- DOCK10 (dedicator of cytokinesis 10)

Down-regulated or lower (7):
- CACNA1I (calcium voltage-gated channel subunit alpha1 I)
- DTNB (dystrobrevin beta)
- FGFR4 (fibroblast growth factor receptor 4)
- HAGH (hydroxyacylglutathione hydrolase)
- IFNA2 (interferon alpha 2)
- NOSIP (nitric oxide synthase interacting protein)
- NUSAP1 (nucleolar and spindle associated protein 1)

Gene set: CPC006 MCF7 24H-ver155008-11.1
